Organism: Homo sapiens
Source: Enrichr library LINCS L1000 Chem Pert
Set type: genes differentially expressed after treatment with a drug or compound
Resource: https://clue.io/

Up-regulated or higher (91):
- ITGA2B (integrin subunit alpha 2b)
- ADRA2A (adrenoceptor alpha 2A)
- CDC42EP4 (CDC42 effector protein 4)
- RPA1 (replication protein A1)
- SRPK3 (SRSF protein kinase 3)
- GNL3L (G protein nucleolar 3 like)
- HTR5A (5-hydroxytryptamine receptor 5A)
- PRDX6 (peroxiredoxin 6)
- GSAP (gamma-secretase activating protein)
- ADRA1A (adrenoceptor alpha 1A)
- ZNF10 (zinc finger protein 10)
- ABI2 (abl interactor 2)
- TBC1D1 (TBC1 domain family member 1)
- AAGAB (alpha and gamma adaptin binding protein)
- RFPL2 (ret finger protein like 2)
- NR2E3 (nuclear receptor subfamily 2 group E member 3)
- KRT84 (keratin 84)
- CTRB2 (chymotrypsinogen B2)
- NR0B2 (nuclear receptor subfamily 0 group B member 2)
- OCEL1 (occludin/ELL domain containing 1)
- TMPRSS3 (transmembrane serine protease 3)
- CYP2R1 (cytochrome P450 family 2 subfamily R member 1)
- LOC100508797
- HAVCR1 (hepatitis A virus cellular receptor 1)
- GRWD1 (glutamate rich WD repeat containing 1)
- ITIH3 (inter-alpha-trypsin inhibitor heavy chain 3)
- CSK (C-terminal Src kinase)
- RFX1 (regulatory factor X1)
- QTGAL (queuosine-tRNA galactosyltransferase)
- SOD2 (superoxide dismutase 2)
- PIP (prolactin induced protein)
- NQO2 (N-ribosyldihydronicotinamide:quinone dehydrogenase 2)
- AOC2 (amine oxidase copper containing 2)
- SLC29A1 (solute carrier family 29 member 1 (Augustine blood group))
- CTBP2 (C-terminal binding protein 2)
- PLSCR2 (phospholipid scramblase 2)
- IL16 (interleukin 16)
- MTCL1 (microtubule crosslinking factor 1)
- LOX (lysyl oxidase)
- ANGPT2 (angiopoietin 2)
- LMX1B (LIM homeobox transcription factor 1 beta)
- DTNA (dystrobrevin alpha)
- SRC (SRC proto-oncogene, non-receptor tyrosine kinase)
- SLC25A4 (solute carrier family 25 member 4)
- NCR3 (natural cytotoxicity triggering receptor 3)
- GAPDH (glyceraldehyde-3-phosphate dehydrogenase)
- NBR1 (NBR1 autophagy cargo receptor)
- ASS1 (argininosuccinate synthase 1)
- RNASEH2A (ribonuclease H2 subunit A)
- GYG2 (glycogenin 2)
- PPAN (peter pan homolog)
- TM4SF1 (transmembrane 4 L six family member 1)
- MAP2K2 (mitogen-activated protein kinase kinase 2)
- FERMT2 (FERM domain containing kindlin 2)
- RIMS2 (regulating synaptic membrane exocytosis 2)
- KRT19P2 (keratin 19 pseudogene 2)
- PDE6G (phosphodiesterase 6G)
- CEBPZ (CCAAT enhancer binding protein zeta)
- PLA2G2E (phospholipase A2 group IIE)
- SPINK2 (serine peptidase inhibitor Kazal type 2)
- MEIS3P1 (Meis homeobox 3 pseudogene 1)
- DDX31 (DEAD-box helicase 31)
- NR0B1 (nuclear receptor subfamily 0 group B member 1)
- IPPK (inositol-pentakisphosphate 2-kinase)
- MTMR7 (myotubularin related protein 7)
- PIP4K2A (phosphatidylinositol-5-phosphate 4-kinase type 2 alpha)
- HUS1 (HUS1 checkpoint clamp component)
- AHCYL2 (adenosylhomocysteinase like 2)
- IL6ST (interleukin 6 cytokine family signal transducer)
- NTRK2 (neurotrophic receptor tyrosine kinase 2)
- NPEPL1 (aminopeptidase like 1)
- L1CAM (L1 cell adhesion molecule)
- PLXNB1 (plexin B1)
- IL17RB (interleukin 17 receptor B)
- MLNR (motilin receptor)
- ICOS (inducible T cell costimulator)
- GLRX (glutaredoxin)
- DNAJB2 (DnaJ heat shock protein family (Hsp40) member B2)
- MVB12B (multivesicular body subunit 12B)
- CLCNKB (chloride voltage-gated channel Kb)
- RBMS1 (RNA binding motif single stranded interacting protein 1)
- KLHL27 (kelch like family member 27)
- MT1G (metallothionein 1G)
- SLC30A10 (solute carrier family 30 member 10)
- PLP2 (proteolipid protein 2)
- BRD3OS (BRD3 opposite strand)
- OTOF (otoferlin)
- FZD2 (frizzled class receptor 2)
- BET1 (Bet1 golgi vesicular membrane trafficking protein)
- MBNL1 (muscleblind like splicing regulator 1)
- HTR3A (5-hydroxytryptamine receptor 3A)

Down-regulated or lower (113):
CENPN, LINC00652, DENR, SLC35F6, CYP1A1, CAMKK2, DEPDC5, BID, GUK1, CNNM1, BNIP3L, RAI14, FBXL12, CHN2, CCL18, DNAJC6, TMEM230, CDC14B, SENP6, ADCY2, ATP6V0A2, BARX2, ZMYM2, YME1L1, CYLD,
RXYLT1, PCM1, PPP1R17, APRT, CETN3, ERG, CCDC33, EPX, CREB1, CEBPE, CYP2A7, CALM1, QTMAN, FAM149B1, HNRNPL, ALDH7A1, ESRRA, APPBP2, FAM53B, NTRK2, PTGDR, GOLPH3L, FN3K, APOC4, CD59,
GZMB, FBN1, ANGEL2, CCDC40, CASP7, RUVBL1, DHRS2, COX7B, BHLHE40, P2RY2, ASIC3, CASP3, RAB27A, CDK2, CCN2, CDC14A, FAM163A, CD27, DNAH3, RECK, PIN1, ASGR2, BCL7A, CDK14, CLCA2,
DNAJC9, FGA, ARHGAP25, CORO1A, ERBB2, CNOT4, ACSL3, ZNF395, CAPRIN2, DVL3, CYSLTR2, IKBKE, ASAP3, ASPH, CD7, H2AC11, BMP7, FBXW7, AP3S2, EGR1, EPS8, ALDH18A1, CCNA1, CAPRIN1, CNTNAP1,
ELK1, TOP2A, SNCA, CRB1, DNAJC16, CIB2, NAXD, LINC00574, GAPDH, CHKA, CEP83, CEP85, PRKACA

Gene set: CPC014 NPC 24H-hy-50878-10.0
